LJP006 BT20 24H-ZSTK-474-10
Homo sapiens, Enrichr library LINCS L1000 Chem Pert

Set type: genes differentially expressed after treatment with a drug or compound
Resource: https://clue.io/

Up-regulated or higher (107):
ABHD4, ANKRD10, ATG14, BAZ2B, BCAM, BEX1, BTG1, CALCOCO1, CBLB, CCDC28A, CCNG2, CDK19, CDKN1B, CDKN1C, CST1, CXCL3, CYP1A1, DEPP1, DHRS3, DKFZP586I1420, DNAJB2, EFNA1, ERBB3, ERBB4, FAXDC2,
FOXO4, GABARAPL1, GBP2, GLUL, GPM6B, GRAMD1C, H2AC6, H2BC21, HBP1, HECA, HLA-E, HMOX1, IFITM1, INSR, KIZ, KLF9, KLHDC2, KLHL24, LGALS8, LMBRD1, LRP10, MAP1LC3B, MAP2K5, MARCHF8, MERTK,
MT1F, MT1G, MT1H, MT1HL1, MVP, MXI1, MYLIP, MYO6, N4BP2L1, NAV2, NBR1, NDRG1, NEU1, NOTCH3, ORAI3, PBXIP1, PGGHG, PIK3IP1, PTCH1, PTEN, RAB31, RABGAP1L, RALGDS, RB1CC1, RBM47,
RGL2, RGS5, RSRP1, RTN2, SAT1, SATB1, SCGB1D2, SCNN1A, SELENOP, SERINC1, SLC35E2B, SNCA, SOS2, SOX4, SQSTM1, STAT6, SYBU, TFPI2, TGFBI, TGIF1, TMT1A, TPP1, TSC22D3, TXNIP, VAMP1,
VPS13C, WASL, WDR19, WDR45, WDTC1, WIPI1, YPEL5

Down-regulated or lower (131):
ACTN1, AK4, AKR1B10, AMMECR1, ANOS1, ASF1B, ATP1B1, BIRC5, BNIP3, CA2, CAVIN1, CD24, CDC20, CDC25A, CDC45, CDC6, CENPU, CKAP4, COL5A1, CSE1L, CTPS1, CYCS, DLC1, DLD, DNAJC9,
DTL, EBP, EIF5A, ELOVL6, ENO1, EZH2, FABP5, FADS1, FANCI, FEN1, FOSL1, GAL, GINS1, GINS2, GREM1, HBB, HPGD, HPRT1, IGHD, IGHM, IGKC, IGKV1-5, IGKV4-1, IGL, KCNJ15,
KRT6B, LAPTM4B, LIG1, LIMCH1, LMNB1, LSM4, MALL, MCM10, MCM2, MCM3, MCM4, MCM5, MCM6, MCM7, MELK, MICAL2, MMP12, MRPL12, MRTO4, MTHFD1, MUC5B, MYBL1, MYBL2, NME1, NOLC1,
NOP56, NPR3, PAICS, PCLAF, PCNA, PDXK, PGK1, PGM1, PLBD1, PMP22, PNP, POLR3K, PPP1R3C, PRC1, PRIM1, PRKACB, PRMT1, PSMC3, PUF60, RAD51, RAN, RANBP1, RFC4, RFC5, RRM2,
RRP7A, S100A2, S100A7, S100A8, S100A9, SDF2L1, SERPINB5, SFN, SLC43A3, SLPI, SNRPD1, SNX10, SPINK5, SPRR1A, SRM, STRA13, SUV39H1, TFRC, TIMELESS, TK1, TLCD3A, TMEM109, TPM1, TRIP13, TUBA3D,
TUBB, TUBG1, TYMS, UNG, VRK1, ZWINT
